Organism: Homo sapiens
Source: Enrichr library LINCS L1000 Chem Pert
Set type: genes differentially expressed after treatment with a drug or compound
Resource: https://clue.io/

Up-regulated or higher (12):
ADCK2, ADGRE5, ANKRD12, ATP6V1D, BABAM2, CD81, CLN3, DBP, GABRA4, HEMK1, PPP1R17, PVRIG

Down-regulated or lower (17):
LINC00115, DUSP6, ADA, SMYD3, MLEC, PAX4, GRK6, TBX10, PLCE1, PMVK, NEU2, IGF1R, TLR5, CYP51A1, DPT, NRXN2, ARSD

Gene set: CPC012 VCAP 6H-BRD-K47709646-10.0
